Gene list: BRD-A12230535_Nutlin-3_HT29_24.0_h_44.4_um
Species: Homo sapiens
Database: Harmonizome dataset LINCS L1000 CMAP Signatures of Differentially Expressed Genes for Small Molecules
Set type: small molecule perturbation
Association: gene-small molecule associations by differential expression of gene following small molecule perturbation
Measurement: gene expression by L1000 assay

Increased expression (148):
- MX2 (MX dynamin like GTPase 2)
- APOD (apolipoprotein D)
- TSKU (tsukushi, small leucine rich proteoglycan)
- RABAC1 (Rab acceptor 1)
- ZKSCAN1 (zinc finger with KRAB and SCAN domains 1)
- UBE2L6 (ubiquitin conjugating enzyme E2 L6)
- DDIT4 (DNA damage inducible transcript 4)
- OAS2 (2'-5'-oligoadenylate synthetase 2)
- SLC3A2 (solute carrier family 3 member 2)
- SLC7A5 (solute carrier family 7 member 5)
- SLC7A11 (solute carrier family 7 member 11)
- CEACAM6 (CEA cell adhesion molecule 6)
- IFI44 (interferon induced protein 44)
- ANXA4 (annexin A4)
- XPOT (exportin for tRNA)
- RGCC (regulator of cell cycle)
- RTN2 (reticulon 2)
- SLPI (secretory leukocyte peptidase inhibitor)
- PPIB (peptidylprolyl isomerase B)
- EIF2AK2 (eukaryotic translation initiation factor 2 alpha kinase 2)
- LIPA (lipase A, lysosomal acid type)
- ALOX5AP (arachidonate 5-lipoxygenase activating protein)
- GARS1 (glycyl-tRNA synthetase 1)
- WDR45 (WD repeat domain 45)
- PSMB8 (proteasome 20S subunit beta 8)
- RSAD2 (radical S-adenosyl methionine domain containing 2)
- WARS1 (tryptophanyl-tRNA synthetase 1)
- IRF9 (interferon regulatory factor 9)
- GCNT3 (glucosaminyl (N-acetyl) transferase 3, mucin type)
- VEGFA (vascular endothelial growth factor A)
- IFI44L (interferon induced protein 44 like)
- IFI6 (interferon alpha inducible protein 6)
- CD24 (CD24 molecule)
- PSMB9 (proteasome 20S subunit beta 9)
- AZGP1 (alpha-2-glycoprotein 1, zinc-binding)
- TNNT1 (troponin T1, slow skeletal type)
- ZNF395 (zinc finger protein 395)
- SLC67A1 (solute carrier family 67 member 1)
- MUC5B (mucin 5B, oligomeric mucus/gel-forming)
- MAP1LC3B (microtubule associated protein 1 light chain 3 beta)
- SEL1L (SEL1L adaptor subunit of SYVN1 ubiquitin ligase)
- VPS28 (VPS28 subunit of ESCRT-I)
- HLA-C (major histocompatibility complex, class I, C)
- NEB (nebulin)
- IFIT3 (interferon induced protein with tetratricopeptide repeats 3)
- LY6E (lymphocyte antigen 6 family member E)
- USP18 (ubiquitin specific peptidase 18)
- DDX60 (DExD/H-box helicase 60)
- ISG20 (interferon stimulated exonuclease gene 20)
- THBS2 (thrombospondin 2)
- RAP1GAP (RAP1 GTPase activating protein)
- MARS1 (methionyl-tRNA synthetase 1)
- IFIH1 (interferon induced with helicase C domain 1)
- CDK14 (cyclin dependent kinase 14)
- WIPI1 (WD repeat domain, phosphoinositide interacting 1)
- IRS2 (insulin receptor substrate 2)
- RPS4Y1 (ribosomal protein S4 Y-linked 1)
- HERC6 (HECT and RLD domain containing E3 ubiquitin protein ligase family member 6)
- SCGB2A1 (secretoglobin family 2A member 1)
- CTSL (cathepsin L)
- SPDEF (SAM pointed domain containing ETS transcription factor)
- XBP1 (X-box binding protein 1)
- ISG15 (ISG15 ubiquitin like modifier)
- EIF4EBP1 (eukaryotic translation initiation factor 4E binding protein 1)
- IFIT1 (interferon induced protein with tetratricopeptide repeats 1)
- GFPT1 (glutamine--fructose-6-phosphate transaminase 1)
- TRIM22 (tripartite motif containing 22)
- DNAJB9 (DnaJ heat shock protein family (Hsp40) member B9)
- PLAAT4 (phospholipase A and acyltransferase 4)
- CAPN2 (calpain 2)
- STC2 (stanniocalcin 2)
- CD55 (CD55 molecule (Cromer blood group))
- BLVRB (biliverdin reductase B)
- TARS1 (threonyl-tRNA synthetase 1)
- CARS1 (cysteinyl-tRNA synthetase 1)
- CTH (cystathionine gamma-lyase)
- TMED10 (transmembrane p24 trafficking protein 10)
- OPTN (optineurin)
- IFITM1 (interferon induced transmembrane protein 1)
- SLC38A1 (solute carrier family 38 member 1)
- RAB11FIP1 (RAB11 family interacting protein 1)
- SCGB1D2 (secretoglobin family 1D member 2)
- MB (myoglobin)
- PSAT1 (phosphoserine aminotransferase 1)
- SHMT2 (serine hydroxymethyltransferase 2)
- TRIB3 (tribbles pseudokinase 3)
- LAMP2 (lysosome associated membrane protein 2)
- IFI35 (interferon induced protein 35)
- AQP3 (aquaporin 3 (Gill blood group))
- RBCK1 (RANBP2-type and C3HC4-type zinc finger containing 1)
- NT5E (5'-nucleotidase ecto)
- ANXA1 (annexin A1)
- NUPR1 (nuclear protein 1, transcriptional regulator)
- PTGIS (prostaglandin I2 synthase)
- SULF1 (sulfatase 1)
- PHGDH (phosphoglycerate dehydrogenase)
- CHAC1 (ChaC glutathione specific gamma-glutamylcyclotransferase 1)
- HLA-F (major histocompatibility complex, class I, F)
- SLC1A4 (solute carrier family 1 member 4)
- DNAJB2 (DnaJ heat shock protein family (Hsp40) member B2)
- DDIT3 (DNA damage inducible transcript 3)
- PYCR1 (pyrroline-5-carboxylate reductase 1)
- ATF4 (activating transcription factor 4)
- MAGED2 (MAGE family member D2)
- IGF2R (insulin like growth factor 2 receptor)
- 1060P11.3
- IRF7 (interferon regulatory factor 7)
- PLSCR1 (phospholipid scramblase 1)
- IFI27 (interferon alpha inducible protein 27)
- YARS1 (tyrosyl-tRNA synthetase 1)
- ABLIM1 (actin binding LIM protein 1)
- GDF15 (growth differentiation factor 15)
- DHRS3 (dehydrogenase/reductase 3)
- STAT1 (signal transducer and activator of transcription 1)
- TCEA1 (transcription elongation factor A1)
- ASS1 (argininosuccinate synthase 1)
- MLPH (melanophilin)
- TIMP1 (TIMP metallopeptidase inhibitor 1)
- TSC22D3 (TSC22 domain family member 3)
- SQSTM1 (sequestosome 1)
- GLRX (glutaredoxin)
- HLA-E (major histocompatibility complex, class I, E)
- SERPINE2 (serpin family E member 2)
- BEX4 (brain expressed X-linked 4)
- SARS1 (seryl-tRNA synthetase 1)
- TPD52L1 (TPD52 like 1)
- CBS (cystathionine beta-synthase)
- AARS1 (alanyl-tRNA synthetase 1)
- CEBPG (CCAAT enhancer binding protein gamma)
- HLA-B (major histocompatibility complex, class I, B)
- AKR1C3 (aldo-keto reductase family 1 member C3)
- MX1 (MX dynamin like GTPase 1)
- GRB10 (growth factor receptor bound protein 10)
- YPEL5 (yippee like 5)
- FTH1 (ferritin heavy chain 1)
- XAF1 (XIAP associated factor 1)
- PCK2 (phosphoenolpyruvate carboxykinase 2, mitochondrial)
- COPA (coat protein complex I subunit alpha)
- NUCB2 (nucleobindin 2)
- NIBAN1 (niban apoptosis regulator 1)
- POLD4 (DNA polymerase delta 4, accessory subunit)
- OAS1 (2'-5'-oligoadenylate synthetase 1)
- HSPA9 (heat shock protein family A (Hsp70) member 9)
- ANKRD10 (ankyrin repeat domain 10)
- OGT (O-linked N-acetylglucosamine (GlcNAc) transferase)
- PRSS8 (serine protease 8)
- ASNS (asparagine synthetase (glutamine-hydrolyzing))
- HLA-G (major histocompatibility complex, class I, G)

Decreased expression (67):
- ASF1B (anti-silencing function 1B histone chaperone)
- ASPM (assembly factor for spindle microtubules)
- ATAD2 (ATPase family AAA domain containing 2)
- AURKA (aurora kinase A)
- AURKB (aurora kinase B)
- BAZ1A (bromodomain adjacent to zinc finger domain 1A)
- BIRC5 (baculoviral IAP repeat containing 5)
- CCNA2 (cyclin A2)
- CCNE2 (cyclin E2)
- CCNF (cyclin F)
- CDC25A (cell division cycle 25A)
- CDCA4 (cell division cycle associated 4)
- CDK1 (cyclin dependent kinase 1)
- CDKN3 (cyclin dependent kinase inhibitor 3)
- CENPA (centromere protein A)
- CENPF (centromere protein F)
- CKS2 (CDC28 protein kinase regulatory subunit 2)
- CTNNAL1 (catenin alpha like 1)
- CXCL12 (C-X-C motif chemokine ligand 12)
- DLGAP5 (DLG associated protein 5)
- DTL (denticleless E3 ubiquitin protein ligase adapter)
- EIF4E (eukaryotic translation initiation factor 4E)
- ENOSF1 (enolase superfamily member 1)
- FEN1 (flap structure-specific endonuclease 1)
- FOXM1 (forkhead box M1)
- GINS2 (GINS complex subunit 2)
- GTSE1 (G2 and S-phase expressed 1)
- H2AX (H2A.X variant histone)
- HELLS (helicase, lymphoid specific)
- HES1 (hes family bHLH transcription factor 1)
- HJURP (Holliday junction recognition protein)
- HPRT1 (hypoxanthine phosphoribosyltransferase 1)
- ID1 (inhibitor of DNA binding 1)
- KIF14 (kinesin family member 14)
- KIF18B (kinesin family member 18B)
- KPNA2 (karyopherin subunit alpha 2)
- LSM6 (LSM6 homolog, U6 small nuclear RNA and mRNA degradation associated)
- MELK (maternal embryonic leucine zipper kinase)
- MKI67 (marker of proliferation Ki-67)
- MSH6 (mutS homolog 6)
- NAA15 (N-alpha-acetyltransferase 15, NatA auxiliary subunit)
- NCAPH (non-SMC condensin I complex subunit H)
- NOP56 (NOP56 ribonucleoprotein)
- NRN1 (neuritin 1)
- NUP93 (nucleoporin 93)
- OIP5 (Opa interacting protein 5)
- PAICS (phosphoribosylaminoimidazole carboxylase and phosphoribosylaminoimidazolesuccinocarboxamide synthase)
- PBK (PDZ binding kinase)
- PLK1 (polo like kinase 1)
- POLE2 (DNA polymerase epsilon 2, accessory subunit)
- POLR3K (RNA polymerase III subunit K)
- PPIF (peptidylprolyl isomerase F)
- PPIG (peptidylprolyl isomerase G)
- PRC1 (protein regulator of cytokinesis 1)
- PRKAR2B (protein kinase cAMP-dependent type II regulatory subunit beta)
- RGS2 (regulator of G protein signaling 2)
- SKIC8 (SKI8 subunit of superkiller complex)
- SPRR1A (small proline rich protein 1A)
- SRSF2 (serine and arginine rich splicing factor 2)
- SRSF3 (serine and arginine rich splicing factor 3)
- SRSF7 (serine and arginine rich splicing factor 7)
- TACC3 (transforming acidic coiled-coil containing protein 3)
- TFRC (transferrin receptor)
- TMPO (thymopoietin)
- TPX2 (TPX2 microtubule nucleation factor)
- TSPAN4 (tetraspanin 4)
- VRK1 (VRK serine/threonine kinase 1)
